Organism: Homo sapiens
Source: CM4AI KOLF21J CRISPRi Gene Perturbation Atlas, Harmonizome

Up-regulated genes (233):
S100A5, PLVAP, CLEC5A, SDF2, SURF4, PDZD9, GPR52, SERPINA6, PRDM6, CLIC5, TMEM250, SHE, SPIN4, CYP2D6, CIBAR2, ROPN1B, CCL20, ASCL3, GMFG, SRP19, NFILZ, PRSS57, FOXI2, ADH4, ZNF662,
TRADD, TRPC7, OTOF, PADI6, PCDHGA3, HGFAC, CLMB, ASCC1, ROM1, NMBR, SIX3, ERVV-2, ARMH1, CSF1R, CSAG1, ABCG4, VWA3B, COPZ1, KCNK4, RPL34, ZNF142, TEX48, C11orf91, FIGLA, APOBEC1,
PJVK, PDZRN4, CHRM1, BTBD19, SRGN, RFFL, LY6L, EVPL, SSTR1, MCM9, POSTN, RPP38, ALPK2, TBX10, TAS2R42, TAFA2, MLST8, PLA2G4E, SDCBP2, WDFY2, CHRNB4, MCHR1, HPR, CEACAM21, MTMR9,
ZNF625, C6orf163, CYTH2, OR56A3, HEPN1, ZAR1, LRCH4, MS4A4E, SMIM23, COPS9, BPIFC, CLCNKA, TEX36, SOWAHB, CEP290, SACM1L, KSR2, PCDHA8, PODXL, CPLX2, SCN3B, IP6K3, P2RY13, SIGLEC9, PLEKHH2,
EMILIN1, KRR1, GOLGA8O, SRMS, FAM86B2, FAM9B, LRFN5, DYNAP, PKIA, PRICKLE4, MCEMP1, STAT6, NKX2-4, LIPJ, BBS5, GRM2, ZNF684, WFDC6, SLC45A2, ACTA1, OR10R2, LRRC15, TIGD5, MMP10, PTGER1,
CHCT1, CATIP, SPACA3, FRG2C, SMTNL1, MPL, METTL25, LRTM2, DOCK3, TMEM176A, SYTL4, GC, SLC30A2, VEGFD, C1orf87, ADAMTS1, ZNF672, NEU4, LMX1B, CYP2E1, CCR8, LHX5, TMC2, GREM2, PGC,
P2RX2, SPI1, MYH7B, KCNJ15, KCNE4, IRF5, SUN5, PTCRA, MGAM2, CRYGA, SMIM22, GPR162, ZNF347, CHAD, RNASE6, CX3CR1, RAB39B, OR56A4, HCRTR2, PNPLA1, CLDN16, PRRT4, PTPN22, COL22A1, ZNF614,
CSTA, HBM, PDCD1LG2, TMEM45B, EOMES, ZNF385C, GLT1D1, FBH1, GFI1, GGN, GBP4, FAM25A, GNG13, PCDHB6, AJM1, FHL5, HTR3C, GYS2, ARHGDIG, CARD9, TOMM22, SCFD2, ABCA2, KLHL1, MAB21L1,
PPP1R27, SLC5A1, GPR33, MCCD1, TEKTL1, EPHA7, MRAP, THOC1, SPINK13, TMPPE, OR2L5, EMCN, PKD1L3, SLC7A13, PCDHGA2, IHO1, SLC35F6, PLAAT2, METTL16, TTC16, NMUR2, CNKSR1, ANKRD33, ERAP2, UBXN1,
MEPE, CAPN8, AVP, ZMAT1, PIWIL3, POU4F1, CLEC7A, PSG9

Silenced gene: MCAM
